# BRD-K36533576_KUC103875 KUC103875N_HT29_6.0_h_10.0_um

Organism: Homo sapiens
Source: Harmonizome dataset LINCS L1000 CMAP Signatures of Differentially Expressed Genes for Small Molecules
Set type: small molecule perturbation
Association: gene-small molecule associations by differential expression of gene following small molecule perturbation
Measurement: gene expression by L1000 assay

Increased expression (14):
AOPEP, RPL37A, FGFR4, MALL, CXCL5, SLC1A1, PROM1, PALLD, PLEK, TCN1, S100P, CEACAM6, MUC5B, CYBA

Decreased expression (17):
- ASPN (asporin)
- CCND2 (cyclin D2)
- DPYSL3 (dihydropyrimidinase like 3)
- EIF5A (eukaryotic translation initiation factor 5A)
- GJA1 (gap junction protein alpha 1)
- H2BC8 (H2B clustered histone 8)
- HOPX (HOP homeobox)
- ID4 (inhibitor of DNA binding 4)
- MFAP5 (microfibril associated protein 5)
- NT5E (5'-nucleotidase ecto)
- PCP4 (Purkinje cell protein 4)
- PDE8B (phosphodiesterase 8B)
- THBS2 (thrombospondin 2)
- TMEM158 (transmembrane protein 158)
- TRIM2 (tripartite motif containing 2)
- TWIST1 (twist family bHLH transcription factor 1)
- ZNF91 (zinc finger protein 91)
